Gene list: SLC12A9
Species: Homo sapiens
Database: Enrichr library LINCS L1000 CRISPR KO Consensus Sigs
Set type: genes differentially expressed after knockdown, knockout, mutation or overexpression of the named gene
Resource: https://maayanlab.cloud/sigcom-lincs/#/Download

Up-regulated or higher (239):
ADAMTS1, ADD3, ADM, AGPAT2, AMDHD2, ANGPT1, ANGPTL2, ANGPTL4, ANXA11, ANXA4, AOC1, AP5Z1, ARL8B, ARPC4, ASAP2, ASPH, ASS1, ATF3, ATP6V1C1, ATP6V1E1, ATP6V1H, AUTS2, BCL7A, BHLHE41, BIK,
BLNK, C3, CA12, CADM1, CAMK2N1, CARMIL1, CASP2, CCNA1, CCNE1, CD74, CDKN1A, CFB, CHAC1, CHGA, CLEC3B, CLTB, COL6A2, CRK, CRYAB, CSRP2, CST6, CTNND1, CTSA, CTSV, CX3CL1,
CXADR, CXCL1, CXCL14, CXCL8, CYP17A1, DAPK3, DDA1, DDIT3, DEFB1, DEPP1, DNAJA1, DOHH, DPP4, DSP, EGFL6, EGR1, EIF2S3, EIF3A, EIF3H, EMP1, EPB41L4B, EYA2, F3, FADS3, FOSB,
FOXC1, FST, FSTL3, FTH1, GADD45A, GALNT3, GJA1, GLRX, GNAS, GPNMB, GPRC5A, GRK2, GSN, GSTM3, HDAC9, HEBP2, HERC6, HK2, HMOX1, HSF1, HSP90AA1, HSPA1A, HSPA6, HSPB1, HTRA1,
IFI27, IFI44, IFI44L, IFI6, IFIT1, IFIT3, IGFBP5, IL1R1, INA, INHBB, IPO13, ISG15, JUNB, KIF2C, KLF6, KLK1, KLK10, KLK5, KLK7, KRT14, KRT16, KRT17, KRT19, KRT23, KRT5,
KRT6B, L1CAM, LAMB1, LAMB3, LCN2, LGALS3, LGALS4, LHFPL2, LIMCH1, LIMD2, LSS, LTF, MAFF, MAP7, MAP7D1, MED15, MEIS2, MMD, MORN1, MVP, MX1, MXRA5, MYH9, NDRG1, NFATC4,
NPR1, NSA2, NXN, OSBPL2, PAX6, PEG10, PERP, PFKFB3, PFKL, PGGHG, PLAAT3, PLAAT4, PLIN2, PLXND1, PMAIP1, PNPLA2, PPA1, PPP1R15A, PRB1, PRODH, PRSS23, PRSS3, PSMF1, PTPRCAP, PUM3,
RANGAP1, RAP1B, RASAL1, RBP4, REG1A, RELB, REXO2, RFTN1, RIPK4, RND3, RRAGC, RSAD2, RTN4, RTP4, S100A2, SAT1, SBF1, SC5D, SELENOP, SERPINB2, SGCE, SH3GLB1, SH3GLB2, SH3TC1, SHTN1,
SLIT3, SLPI, SORT1, SOX9, SPATS2L, SSBP2, STK39, STX7, SUPV3L1, SWAP70, TACSTD2, TCEAL9, TCL1A, TFDP2, TFPI2, TFRC, TIMM22, TIMP2, TIPARP, TMEM132A, TMEM184B, TNFRSF12A, TNFSF10, TNIP1, TRIM29,
TUBA4A, TUBB2A, TUFT1, TYMP, UBE2L6, UCHL3, UPF2, USP25, VGLL1, VTCN1, WLS, ZDHHC6, ZNF395, ZNF91

Down-regulated or lower (246):
MAGEA3, ACTA1, TMSB15A, CSAD, HS3ST1, WIF1, CPS1, CCR2, CSGALNACT1, PDE4D, ADGRG2, FBXO11, ATP5MC2, PHLDA1, TNNT1, KIF20A, PLAC8, SPAG16, NTS, EDNRB, SLC22A4, CDC20, CPOX, HGSNAT, TFF3,
MYH11, TTC19, MYL1, FADS1, TAGLN, RUFY2, HELLS, NEFH, PTPRZ1, ZNF274, AMPD1, PCTP, NID1, LONP2, KIF18B, PRKDC, MS4A4A, ESR1, HPGD, SUCLG2, SERPINB9, CALCA, SUV39H1, TTN, ITGA4,
KDM5D, SLC26A2, BARD1, USP7, CHRDL1, RWDD3, SPC25, ZNF267, GIMAP6, MYH1, IFT74, CSF2RB, ERLIN2, HSD17B6, PRKCA, NEIL3, IGF1, GZMK, FBXO5, TSPAN7, MYOM2, GNE, HBB, GREB1, PTPRN2,
P2RY14, SAXO6, HSD11B1, MEF2C, PDLIM5, NDNF, MAGEA6, MTMR11, DENND4A, GIMAP4, TENT5C, AKAP7, PRDX2, ABCG2, MSANTD2, NIT2, NES, NUCKS1, CDCA4, KAT7, TSPYL1, NOVA1, VPS13A, IL27RA, ZBTB20,
KIF4A, ERG, SUB1, SLC27A2, FIS1, TFF1, CSRP3, PDE4B, FANCL, RAPGEF2, FXYD6, ENO3, HMGB3, MFHAS1, LRRC37A3, FZD10, DDX3Y, ADO, BIRC5, MYO5C, SLC37A4, NR2F2, PLN, NAT1, CLEC11A,
GSAP, C7, FGF13, RUFY3, NCAPD3, PIR, FCGR2A, PKIA, MMP12, MYL2, TMEM255A, CASQ1, MYH2, ABHD18, TMEM100, SLC22A3, NME4, TRIM14, AGR2, F8, TOX3, SERPINE2, CD69, TARP, ATP8A1,
CENPX, POLE2, ITK, CCL19, ECI1, ARL4A, DCXR, TCIM, TAL1, TENM1, MB, TIMP1, RBL1, ARHGAP6, CA3, DTL, MCM9, REST, CD1D, JADE2, CASP10, TNNC1, CEACAM5, ALDH1A2, SMPX,
NELL2, BCHE, PBX1, VCAN, TFPI, OLFM1, CPA3, TMEM38B, DLGAP5, DPYD, CADPS2, MYBPC1, NUP58, DNAJA3, CD302, GNA14, COL4A3, GSTT1, XK, CPEB3, MYLK, LEPR, SULT1A1, RNASE2, AQP1,
AMACR, DPYSL3, ANXA6, RGS1, SHCBP1, ALDH1A1, ANGEL2, SYNGR3, PDZK1, SLCO1B3, KIF14, OIP5, DES, KLHL41, SORBS1, SLC44A4, NPY1R, FMO5, LAGE3, DMD, AQP9, HOXA10, HMG20B, CLC, GAD1,
S100A12, FAM169A, NLGN4X, EDEM3, NAAA, RALGPS2, PSPH, TBC1D4, SLC25A37, SAMSN1, RPS4Y1, LMNB1, MYOT, EIF1AY, PCM1, SACS, SCAF4, CDK13, ITM2A, LSM5, CD93
